BRD-K86574132_-666_SW620_6.0_h_48.0_um
Homo sapiens, Harmonizome dataset LINCS L1000 CMAP Signatures of Differentially Expressed Genes for Small Molecules

Set type: small molecule perturbation
Association: gene-small molecule associations by differential expression of gene following small molecule perturbation
Measurement: gene expression by L1000 assay

Increased expression (105):
SERPINB2, ITPR3, DDIT4, BEX1, FOSL1, PPP1R15A, F3, JMJD1C, PHLDA1, GADD45B, TNFRSF12A, SQSTM1, ATP2B4, SPON2, MAFF, STX1A, PLAU, DUSP4, TUFT1, INPP1, EMP1, PIM1, BTG1, TGIF1, NEAT1,
TCFL5, DUSP5, PHLDA2, ABHD2, ALDH1A3, ARHGEF2, IER3, JUN, EIF1, SERPINE1, CLIC4, LAMA3, DSP, AKR1B10, DUSP10, ZFP36, SAT1, CYP1B1, SELENOP, RND3, TACSTD2, CTSK, TOB1, CXCL8, FOSL2,
PTP4A1, NIBAN1, TUBB2A, KLF4, EGR1, IGF1R, FLNB, THBS2, DDIT3, CLDN4, EIF1AY, FST, EZR, ETS1, S100A2, EPCAM, 1060P11.3, CD55, CRCT1, S100A7, MICAL2, KDM5D, SEL1L3, CD24, SRPX,
AHNAK2, PRSS23, ZFP36L2, EREG, FXYD3, ASNS, TSPAN1, SERPINE2, HAL, HMOX1, IFRD1, MALL, PMAIP1, SPRR1A, ATF3, POLD4, SPRR2B, JUND, SPRR3, SPRR1B, TXNIP, PRNP, SCEL, LCN2, SIK1,
ECM1, GRIA2, ANXA11, COL5A2, TRIB3

Decreased expression (50):
- SCGB1D2 (secretoglobin family 1D member 2)
- AKAP8 (A-kinase anchoring protein 8)
- WFS1 (wolframin ER transmembrane glycoprotein)
- CCNF (cyclin F)
- SCGB2A1 (secretoglobin family 2A member 1)
- NES (nestin)
- TFPI2 (tissue factor pathway inhibitor 2)
- GMFG (glia maturation factor gamma)
- PDE4B (phosphodiesterase 4B)
- B3GNT1
- IL32 (interleukin 32)
- CD93 (CD93 molecule)
- PGAM1 (phosphoglycerate mutase 1)
- CSRP2 (cysteine and glycine rich protein 2)
- KCTD12 (potassium channel tetramerization domain containing 12)
- TBC1D4 (TBC1 domain family member 4)
- ID3 (inhibitor of DNA binding 3)
- BIRC5 (baculoviral IAP repeat containing 5)
- GTSE1 (G2 and S-phase expressed 1)
- SERPINA1 (serpin family A member 1)
- C3 (complement C3)
- CDC25A (cell division cycle 25A)
- KIF20A (kinesin family member 20A)
- USP22 (ubiquitin specific peptidase 22)
- PLK1 (polo like kinase 1)
- CEBPA (CCAAT enhancer binding protein alpha)
- IGL (immunoglobulin lambda locus)
- CXCL9 (C-X-C motif chemokine ligand 9)
- HSPA1A (heat shock protein family A (Hsp70) member 1A)
- THAP11 (THAP domain containing 11)
- BST2 (bone marrow stromal cell antigen 2)
- TSPAN12 (tetraspanin 12)
- PECAM1 (platelet and endothelial cell adhesion molecule 1)
- AURKA (aurora kinase A)
- LMO2 (LIM domain only 2)
- OXA1L (OXA1L mitochondrial inner membrane insertase)
- TIMM13 (translocase of inner mitochondrial membrane 13)
- CYC1 (cytochrome c1)
- ERG (ETS transcription factor ERG)
- KIF2C (kinesin family member 2C)
- DLGAP5 (DLG associated protein 5)
- CD200 (CD200 molecule)
- HILPDA (hypoxia inducible lipid droplet associated)
- TOP2A (DNA topoisomerase II alpha)
- GAS2L1 (growth arrest specific 2 like 1)
- TMPRSS3 (transmembrane serine protease 3)
- CD14 (CD14 molecule)
- CCNB1 (cyclin B1)
- JMJD6 (jumonji domain containing 6, arginine demethylase and lysine hydroxylase)
- MAOB (monoamine oxidase B)
